Organism: Homo sapiens
Source: Harmonizome dataset LINCS L1000 CMAP Signatures of Differentially Expressed Genes for Small Molecules
Set type: small molecule perturbation
Association: gene-small molecule associations by differential expression of gene following small molecule perturbation
Measurement: gene expression by L1000 assay

Increased expression (42):
AGL, FOXJ3, TFF1, EPN2, TSPAN5, TRPM4, KDM3A, EPS8, CHI3L1, PPBP, ITPR3, SFRP1, RORA, PRKACB, DUSP6, ARID5B, 1060P11.3, SEMA3C, S100A12, RPA2, SYT1, MT1M, WNT5A, ABHD2, PCMTD2,
PF4, GOLGA8A, LYZ, PLIN2, SLC35A3, CA12, TFPI, SPP1, GBP2, SOX4, ARG1, GOLGA8B, HSD17B11, GAGE3, CUL4B, HOPX, CCL5

Decreased expression (88):
ID3 CAMK2N1 SPATS2L RNASE1 SGCE GPX1 ST6GALNAC2 IGKC FSTL1 FZD5 H2AX CLDN7 HBEGF LAPTM4B MXRA5 BANF1 SOX11 CP CYB5A PMAIP1 SLC7A11 SYBU APP MAT2A CDH1
ARL4C SLC16A3 ATP1B1 SCGB2A1 IDI1 GUCY1A1 EIF4A3 KRT7 KRT19 LOC100505650 B4GALT5 HEXIM1 CLIC5 ASS1 SMCO4 DHCR24 CHAC1 CD24 CD47 BIRC3 JUNB DDIT4 GRB7 WFDC2 LCN2
IGKV4-1 CDC42 IGHM EFEMP1 TMEM267 CREB1 IL6R CPM CEACAM6 KRT4 SULF1 KAZN SQLE ALCAM IGKV1-5 PAIP1 CDK4 HLA-DQA1 UGCG SPAG16 CLU CAPN1 CTSZ SLC15A2 TMEM176A
EPHX1 KLK6 CDC25A TUBB4B CCNB2 PFKFB3 ZBED2 TMEM176B MALL PFN2 CEACAM5 SLPI SST

Gene set: BRD-K67868012_PI-103_LNCAP_3_h_3.33_um
